Birabresib
Homo sapiens, Enrichr library Proteomics Drug Atlas 2023

Set type: proteins whose abundance changes after treatment with a compound
Resource: https://www.nature.com/articles/s41587-022-01539-0

Up-regulated or higher (146):
ABHD2 TMBIM6 GFPT2 MAP2 ABCC10 PLD3 ABCB4 OPTN EPPK1 TUBB4A CHPF2 CKB MARCKSL1 ZYG11B DAPK1 LOXL2 MT2A ZER1 ARVCF CCN2 APPBP2 TPPP LRCH4 POLR1D CLU
UBR3 TGFB1 DCXR NEU1 MIDN CCNYL1 TSPYL1 HELZ2 PLOD2 ABCB1 TTC17 TPRN STXBP1 SLC12A4 ZNF160 ASNS OGDH DHRS2 PEAK1 FAM107B TAX1BP3 RMND5B QSOX1 ZFP36 RIC1
ZNF503 RETSAT ZCCHC24 APLP2 DLGAP4 MAPRE2 FBXL6 PEG10 PNPLA8 MTM1 TAOK3 GLRX CCDC82 CA8 MFGE8 STAT3 MT1E BRD10 TST FBXL8 YIF1B PPP1R13B SERPINI1 SRXN1 MGAT1
UNC5B FTL OSTF1 RYBP SERINC5 SAXO6 ALAD CDKN1A TWSG1 DGAT1 ZFYVE1 ORMDL1 CDKN1B SARAF FKBP1A EFNB2 PMM1 DAAM1 IRX4 KIAA0513 SGSH GTF2B DNAJC1 FBXO21 L1CAM
WDR47 ANGPTL4 CASZ1 PLD1 PCGF3 THEMIS2 FAM53C FYN ARG2 PNPLA2 NDRG1 SDCBP SLC9A1 HEXIM1 CASTOR2 H1-0 SLFN5 RTL8C RIPK1 TM7SF2 STK17A ANTKMT MTRES1 PKHD1L1 ESPN
NARF DGKQ SYNJ1 MCRIP1 CAPN5 GCDH NCKAP5L MYORG CEMIP2 TOR1AIP2 FAM234A ULK1 ADCK5 TRIM36 SLC26A6 ADI1 ZNF654 KDM3A GBA2 CNNM4 SESN1

Down-regulated or lower (148):
CCDC14, ELFN1, OTUB2, CCNA1, SEMA6B, CCDC138, AKAP12, SMO, SGO1, TRAF5, RCHY1, MCM10, NEK3, NAV3, ZNF142, DUSP4, AMMECR1, SLC38A5, ANO1, CC2D2A, DEPDC1, N4BP2L2, HS6ST2, RBM47, NR1D1,
LTBP1, SLC2A3, F3, CUEDC2, TRERF1, CASP10, ANKRD36, NDRG2, MKS1, PHLDA1, BARD1, STC2, ZNF236, KCNN4, ITFG2, CASP4, SEZ6L2, DHRS3, FAM204A, ZNF584, ZNF169, GRHL2, ZNF507, IFRD1, TLE2,
KLK7, SMARCD3, SEMA3B, RAI1, CDCA7, PPRC1, CARD10, FAM171A1, AZGP1, RNF145, ZNF692, TNS4, CYP24A1, EREG, TRIM46, MTMR2, LTBP3, PIMREG, SYNE4, SLC11A2, ELF3, TNS2, ADAM19, METAP1D, MEX3A,
TNS3, KCTD15, LAMB3, HOXB8, CEP57, SBNO2, TSLIG3C, CHST3, CEP41, ZNF114, SCNN1A, TRIP6, DCLRE1A, DNAH12, RBL2, DENND2D, AREG, IL27RA, ALKBH4, HMGCR, SERPINE1, SCARA3, PLAU, PBX2, MT1F,
RAD51AP1, SCD, TMEM200A, MMP14, RAB3IL1, LENG9, NME6, PHF19, TRIB1, ARHGAP19, KLK6, CARD8, L3MBTL3, ADGRF1, RTN4RL2, NABP1, NAV2, DZIP3, PDE4B, PWWP3A, NRP1, ARID3A, DDR1, PTPRF, PLD6,
SYTL3, ADGRG6, M1AP, TFAP4, NES, JADE2, TRIM16, KBTBD11, MYRF, ERRFI1, NAGPA, LTBR, HS3ST1, TCF12, ESRP1, IRS1, EGR1, GPAT2, WDR76, IVNS1ABP, ZFP36L1, MMACHC, ZNF444
